Set: CPC001 HA1E 6H-l-732,138-10.0
Species: Homo sapiens
Database: Enrichr library LINCS L1000 Chem Pert
Set type: genes differentially expressed after treatment with a drug or compound
Resource: https://clue.io/

Up-regulated or higher (61):
ACD AFF1 ALDH7A1 ALG8 APEH ARID4B C6orf62 CAPG CDH3 COPS8 CYP2E1 DEFB1 ENDOU FBXO24 FGFR3 HFE HSPH1 HTR3A HUNK IDUA IGF1R IGHM IL16 INPP5B INTS9
ITGA4 ITGA7 ITPR2 KHDRBS1 KLHL9 KRIT1 KRT31 LILRB3 LMX1B MAP2K2 MPP3 MSX1 MTMR7 MVB12B NCR1 NPRL3 NRXN2 OGT POLR2I PPP2R5D PPP3R1 PRPF18 PSMD10 TM4SF1 ZKSCAN4
ZNF783 ZNF787 ZNF79 ZNF821 ZNF83 ZNHIT2 ZNHIT3 ZNHIT6 ZSCAN32 ZWINT ZXDB

Down-regulated or lower (31):
COQ8A, EML3, ADAP2, EDA, PLSCR1, CACFD1, DENR, CLDN7, FAT1, UBE3C, CLEC4M, DIAPH2-AS1, TNFRSF21, PPP1R17, UTP25, DSG2, PRDX6, KYAT3, IKBKB, SLC19A4P, ASAH1, RFC2, CCHCR1, CIB2, ACOX3,
KXD1, CALM1, SGF29, ALDH6A1, C3, CALML4
